CPC006 EFO27 6H-salermide-120.0
Homo sapiens, Enrichr library LINCS L1000 Chem Pert

Set type: genes differentially expressed after treatment with a drug or compound
Resource: https://clue.io/

Up-regulated or higher (130):
ACTG1 ADAMTS7 ADH5 AGAP2 AGL AK2 ANKRA2 ANP32A AP1M2 AP2S1 APBA1 APOE AQP1 ARHGAP28 ARID1A ARID3B ARIH1 ASB4 ASRGL1 ATG10 ATG9A ATP1A1 ATP6V0E1 BBX BCL2
BMP10 BNC2 C1orf159 C1orf35 C1QA C5 CA14 CACNB2 CARMIL1 CAT CAV2 CCDC25 CCHCR1 CCL25 CCR9 CD244 CD59 CD99 CDC40 CDH3 CDK10 CDV3 CENPS CHRNA3 CLDN15
CLDN7 CMAS COPS7A COPZ2 CPN2 CREB3L1 CYP2W1 CYP51A1 DCAF11 DDX52 DHRS12 DLGAP2 DMWD DNAJC22 DTNA E2F2 ECEL1 EDA EEF1D EPHA3 EPOR ESR1 FAIM FAM149B1 FBXL12
FN1 FOXRED2 FRMPD1 GABRB3 GEMIN4 GPC4 GPR22 GREM2 HAVCR1 HEMK1 HIC2 HNF4G HSD17B11 ICOS IFNA2 IKZF1 ITGA4 ITPR1 KIF5C LAP3 LHX1 MAP4K5 MNAT1 MROH9 NCR3
NOTCH1 NPR2 NR3C1 NRSN2 NRTN ODAD2 PHKB PLCB3 PLSCR2 PLXDC1 PNOC PPP1R9A PREPL PTK2B RFPL2 RHOV RNH1 SLC14A2 SLC29A1 SPAG7 STAMBP SYK SZRD1 TBXA2R TRIM13
TSPOAP1 UBE2C VAPB VWA7 ZWILCH

Down-regulated or lower (55):
ACAA1 ACOT7 ACSL5 ANK2 APPBP2 ARL6IP4 ASGR2 ASS1 ATN1 ATP6V0C ATP9A BCAN CDC27 CHEK2 CLIC3 COL10A1 COL11A1 COL16A1 COPB2 DKFZP434A062 DNAJB1 EED EGFR ERBB3 FEV
FKBP4 FOXO4 HMGN5 HTR3A IL13RA1 IPO13 JMJD6 KRT8P12 LILRA2 LINC01565 MAPKBP1 NALF2 NOS2 NRG1 NRIP3 PLPP1 PMS2P3 PRPF18 RENBP TAFAZZIN TAX1BP3 TBC1D15 TERF1 TGM2 TSR3
TXNRD1 YWHAB ZSCAN12 ZSCAN16 ZYX
